# Myeloid-Targeted Immunotherapies Act Synergy GSE108753 2

Organism: Mus musculus
Source: Enrichr library RNAseq Automatic GEO Signatures Mouse
Set type: genes differentially expressed between conditions of a GEO RNA-seq study

Up-regulated or higher (250):
Ccnb2, Mcm10, Psma6, Mcpt8, Abcf2, Borcs5, Ubb, H2-K1, Cabyr, Sdc2, Ly6a, H2-T22, Mfsd1, Psmd7, Mcpt4, Itih5, Aldoa, Mif, A930004D18Rik, Tuba1c, Rrm2b, Eif5a, Klrc3, Fsaf1, Ctse,
Luzp1, Glipr2, Hsdl2, B2m, Glmn, Gm8752, Rab13, Zfp36, Pim1, Ccl4, Cuedc2, Spon1, Ms4a2, Cxcl1, Ccdc122, Txn1, H3f3b, Ptgr1, Gpc4, Anxa1, Spry2, Csf1, Enox1, Ccnl1, Ifitm1,
Inhba, Psme2, Ppp1r15a, Lamb1, Gadd45a, Prdx1, Gm8797, AC125149.3, Clec4n, Pde4b, Atg12, Ptpn14, Cfl1, Serp1, Tnfsf9, H2-Eb1, Exoc3l4, Tmem134, Hdac9, Nt5c3, Cyp11a1, Gldn, Gadd45g, Nfil3, Fcer1a,
Btg3, Sectm1a, Pitpnb, Cdc42ep1, Ccrl2, Ier3, Gm10182, Pmaip1, Gm11212, Cpa3, Fzd1, Ccl3, Eif2b2, Sack1d, Cav2, Cxcl2, Cyp2j6, Ranbp1, Ciao2a, Saraf, Mdh2, Vim, Hmgn2, Atp5f1a, Hmgn2-ps,
Junb, Mt1, Lztfl1, Lgals3, Nfkbiz, Best1, Ccl2, Thyn1, Fkbp1a, Sparc, Rfc1, Psma1, Qpct, Dnajc3, Cideb, Esd, H2-Aa, Tmbim4, H2-Q6, Gpr174, Pak1, Taf7, Ctsd, Hvcn1, Ifng,
Rab11a, Gbp8, Usp47, Pop5, Ntpcr, Il1a, Lrp11, Pgk1, Troap, Psme1, Capg, Gm13394, Sdhd, Plxna1, Ing3, Cox5a, Ccn1, RP24-560O24.2, Clec5a, Susd2, Tbxas1, Ass1, Hdc, Igfbp3, H1f2,
Tomm20, Irf8, Nfkbib, CR974586.5, Tpi1, Lmna, Atf3, Fosb, Kif20a, Ppm1n, Tpx2, Psmd14, Lpl, Vcp, Gatm, Jun, Edn1, Ier2, Matn2, Hbegf, Mrps34, Mcm4, Pin4-ps, Fos, Mki67,
Il6, Serpine2, Fen1, Garin4, Psma2, Acadl, Cmtm7, Tnfaip3, Gbp2b, Socs3, Tmem9b, Zfp438, Ifi30, Vcam1, Cysltr2, Atp6ap2, Cd200r3, Klf6, Ggh, Psma5, Egr1, Cfp, Eml2, Adamts12, Sp140l2,
Snx2, Procr, Ldha, Pdhb, Lcn2, Ero1a, Tgif1, Egr2, Csrnp1, Nfkbia, Tnf, Nefh, Ap1s1, Tm2d1, Plscr1, Pdk1, Vdac2, Psmd12, Fam162a, Bhlhe40, Tlr2, Ffar2, Gapdh, P2ry14, Cops6,
Cndp2, Plaat3, Tspo, Dars2, Nt5e, Cd69, Pdcd2, Acaa1a, Cyc1, Derl1, Cd82, Mpc1, Osm, Pigx, Reck, Orm1, Knstrn, Gm10145, Fkbp10, Ola1, Psmc2, Pum3, Ubc, Dapk2, Ifrd1

Down-regulated or lower (249):
1500009L16Rik, 6430548M08Rik, Abca9, Ace, Acta1, Adamdec1, Adamts10, Adcy7, Adgre4, Adgre5, Ago3, Ahnak, Akap10, Akap13, Akna, Akt2, Anapc16, Ankrd44, Apbb1ip, Apol9b, Arhgap29, Arhgap45, Arhgef18, Arid1b, Atf7ip,
Atp2b1, AW549877, Bace1, BC017158, BC028528, Bcl2, Bcl6, Bcorl1, Bdp1, Bmpr2, Bud13, C130050O18Rik, Calhm2, Camk1d, Camkk2, Ccdc88a, Ccdc88c, Ccm2, Cd209f, Cd209g, Cd300a, Cd300e, Cd300lb, Cd300ld, Cd300ld2,
Cd300ld3, Ceacam1, Ceacam15, Cep170, Ch25h, Clec4a3, Cmah, Cox6a2, Cx3cr1, Cyria, Cytip, Dcun1d4, Ddx3y, Dennd4a, Dennd4b, Dhrs9, Diaph1, Dnah12, Dnah2, Dusp6, Echdc1, Ei24, Eif2s3y, Eif4g3, Elf4,
Enpep, Esrp1, Fabp4, Fam219b, Fastkd1, Fkbp5, Flvcr1, Fmnl1, Fndc3a, Fry, Fyb1, Gga3, Gigyf1, Git2, Gm11699, Gm12577, Gm14391, Gm17430, Gm2a, Gm42785, Gm42927, Gngt2, Gpr83, Grk3, H1f4,
H1f5, Hbb-bt, Hdgfl3, Hdhd5, Heg1, Hes1, Hip1, Hipk1, Hps3, Ifit3, Ifngr1, Ighj3, Ighm, Igip, Il10ra, Il17ra, Il17rc, Ip6k1, Itpkb, Jrkl, Elk3, Kcnq3, Kctd12b, Kdm2b, Klf10,
Klf3, Klf4, Kmt2c, Kmt2e, Krt80, Lats2, Ldlrap1, Lef1, Leng8, Lilra5, Lpar5, Lrig1, Lrp1, Luc7l3, Macrod2, Madd, Map3k1, Map3k3, Map4k2, Map4k4, Mapk8ip3, Mat2a, Mef2c, Mef2d, Metrnl,
Ms4a14, Mtpap, Myl1, Myo18a, Myo1g, Nabp1, Nat8l, Nav1, Nfkb1, Nipbl, Nkiras2, Notch2, Npr1, Nr2c2, Nrarp, Ogt, Pacs2, Pfkfb4, Phf21b, Pigm, Pik3ap1, Pilrb2, Pip4k2a, Plekhg3, Pnn,
Pou2f2, Ppbp, Ppp1r26, Ppp4r2, Prex1, Prg2, Mbp, Prkab2, Ptgir, Pwwp3a, Rab40c, Rap1gap2, Rap2b, Rasa3, Rasgrp4, Rerg, Retnlg, Rin3, Rnf150, Rnf169, Rnf216, Rps2-ps9, Rsad2, Rsrp1, S1pr5, Sat1,
Cd36, Serpinb10, Spic, Sik1, Slc12a2, Slc12a6, Slfn4, Smad3, Spata31e2, Spn, Srms, Ssh2, Stap1, Stk10, Stk24, Svip, Tcf7l2, Tet3, Tlr7, Tm6sf1, Tmc6, Tmcc1, Tmem121b, Tmem181b-ps, Tmem72,
Tnfsf13, Trbv19, Treml1, Tsc22d2, Tsc22d3, Tspan2, Tubb1, Unc5cl, Utrn, Uty, Vamp1, Vmp1, Vwf, Wipf2, Zbtb7a, Zfp217, Zfp36l2, Zfp950, Zfyve9, Zmym4, Zscan26, Zscan30, Zxdc

Study: GSE108753
